Gene set: CPC008 A375 24H-vu0420363-1-10.0
Species: Homo sapiens
Database: Enrichr library LINCS L1000 Chem Pert
Set type: genes differentially expressed after treatment with a drug or compound
Resource: https://clue.io/

Up-regulated or higher (38):
ADCK2 AHSA1 ANKRA2 APEH ARL2BP ASMTL ATP2B4 ATP2C1 ATXN10 BABAM2 BNC2 BNIP3 BTBD7 C1orf54 CASKIN2 CCDC186 CD68 CD86 CEP85 CHCHD7 CYP1A2 DR1 DUSP26 EGF GAS2
GATA3 HACD3 HNRNPM IMPG1 ITGB1 MAP7D1 NRXN2 PAPPA2 PRKG1 TSR3 UGT8 VCL VPS26C

Down-regulated or lower (111):
- AAK1 (AP2 associated kinase 1)
- AASDHPPT (aminoadipate-semialdehyde dehydrogenase-phosphopantetheinyl transferase)
- ABR (ABR activator of RhoGEF and GTPase)
- ACAT2 (acetyl-CoA acetyltransferase 2)
- ACO2 (aconitase 2)
- ADCY9 (adenylate cyclase 9)
- ADM (adrenomedullin)
- ADSS2 (adenylosuccinate synthase 2)
- AGPAT1 (1-acylglycerol-3-phosphate O-acyltransferase 1)
- AKAP17A (A-kinase anchoring protein 17A)
- ALDH7A1 (aldehyde dehydrogenase 7 family member A1)
- ANO10 (anoctamin 10)
- AP3S2 (adaptor related protein complex 3 subunit sigma 2)
- APBA1 (amyloid beta precursor protein binding family A member 1)
- APOD (apolipoprotein D)
- ASH1L (ASH1 like histone lysine methyltransferase)
- ATF6 (activating transcription factor 6)
- ATF7IP (activating transcription factor 7 interacting protein)
- ATP2B1 (ATPase plasma membrane Ca2+ transporting 1)
- ATP6V1A (ATPase H+ transporting V1 subunit A)
- BACE2 (beta-secretase 2)
- BAMBI (BMP and activin membrane bound inhibitor)
- BIRC3 (baculoviral IAP repeat containing 3)
- BMAL1 (basic helix-loop-helix ARNT like 1)
- BMP7 (bone morphogenetic protein 7)
- BRCA2 (BRCA2 DNA repair associated)
- C1orf35 (chromosome 1 open reading frame 35)
- C6orf62 (chromosome 6 open reading frame 62)
- CASKIN2 (CASK interacting protein 2)
- CASP1 (caspase 1)
- CASP2 (caspase 2)
- CCDC25 (coiled-coil domain containing 25)
- CCHCR1 (coiled-coil alpha-helical rod protein 1)
- CD63 (CD63 molecule)
- CD7 (CD7 molecule)
- CDC42BPA (CDC42 binding protein kinase alpha)
- CDK13 (cyclin dependent kinase 13)
- CEMIP2 (cell migration inducing hyaluronidase 2)
- CHD5 (chromodomain helicase DNA binding protein 5)
- CHEK1 (checkpoint kinase 1)
- CISD1 (CDGSH iron sulfur domain 1)
- CNOT8 (CCR4-NOT transcription complex subunit 8)
- CREBBP (CREB binding lysine acetyltransferase)
- CREBZF (CREB/ATF bZIP transcription factor)
- CYLD (CYLD lysine 63 deubiquitinase)
- DAPK2 (death associated protein kinase 2)
- DCAF8 (DDB1 and CUL4 associated factor 8)
- DNTTIP2 (deoxynucleotidyltransferase terminal interacting protein 2)
- DUSP4 (dual specificity phosphatase 4)
- EDEM1 (ER degradation enhancing alpha-mannosidase like protein 1)
- EFCAB11 (EF-hand calcium binding domain 11)
- EIF1AX (eukaryotic translation initiation factor 1A X-linked)
- EIF4B (eukaryotic translation initiation factor 4B)
- EPAS1 (endothelial PAS domain protein 1)
- EPOR (erythropoietin receptor)
- ETF1 (eukaryotic translation termination factor 1)
- EYA2 (EYA transcriptional coactivator and phosphatase 2)
- FBN1 (fibrillin 1)
- FBXL15 (F-box and leucine rich repeat protein 15)
- FBXO9 (F-box protein 9)
- FFAR2 (free fatty acid receptor 2)
- FUBP1 (far upstream element binding protein 1)
- FZR1 (fizzy and cell division cycle 20 related 1)
- GABRB3 (gamma-aminobutyric acid type A receptor subunit beta3)
- GFI1B (growth factor independent 1B transcriptional repressor)
- GPAA1 (glycosylphosphatidylinositol anchor attachment 1)
- H2AC11 (H2A clustered histone 11)
- H4C4 (H4 clustered histone 4)
- HESX1 (HESX homeobox 1)
- HK1 (hexokinase 1)
- HLA-DRA (major histocompatibility complex, class II, DR alpha)
- IFI44L (interferon induced protein 44 like)
- INPP1 (inositol polyphosphate-1-phosphatase)
- INPP4A (inositol polyphosphate-4-phosphatase type I A)
- IPO9 (importin 9)
- ITGB3 (integrin subunit beta 3)
- KHDC4 (KH domain containing 4, pre-mRNA splicing factor)
- KLF9 (KLF transcription factor 9)
- KRIT1 (KRIT1 ankyrin repeat containing)
- LOC100508797
- LSR (lipolysis stimulated lipoprotein receptor)
- MAPKAPK5 (MAPK activated protein kinase 5)
- METRN (meteorin, glial cell differentiation regulator)
- MFF (mitochondrial fission factor)
- MRPS16 (mitochondrial ribosomal protein S16)
- NR2F6 (nuclear receptor subfamily 2 group F member 6)
- PEX11A (peroxisomal biogenesis factor 11 alpha)
- PIGH (phosphatidylinositol glycan anchor biosynthesis class H)
- PIN1 (peptidylprolyl cis/trans isomerase, NIMA-interacting 1)
- PKP3 (plakophilin 3)
- PNLIPRP2 (pancreatic lipase related protein 2 (gene/pseudogene))
- PSD4 (pleckstrin and Sec7 domain containing 4)
- PTPN21 (protein tyrosine phosphatase non-receptor type 21)
- RAI14 (retinoic acid induced 14)
- RETREG2 (reticulophagy regulator family member 2)
- RRN3 (RNA polymerase I transcription factor RRN3)
- SGF29 (SAGA complex associated factor 29)
- SLC14A2 (solute carrier family 14 member 2)
- SMARCA4 (SWI/SNF related BAF chromatin remodeling complex subunit ATPase 4)
- SMYD3 (SET and MYND domain containing 3)
- ST3GAL6 (ST3 beta-galactoside alpha-2,3-sialyltransferase 6)
- STX1A (syntaxin 1A)
- TALDO1 (transaldolase 1)
- TANC2 (tetratricopeptide repeat, ankyrin repeat and coiled-coil containing 2)
- TAOK2 (TAO kinase 2)
- TM4SF1 (transmembrane 4 L six family member 1)
- TMCO1 (transmembrane and coiled-coil domains 1)
- TMEM132A (transmembrane protein 132A)
- USP7 (ubiquitin specific peptidase 7)
- XK (X-linked Kx blood group antigen, Kell and VPS13A binding protein)
- ZDHHC6 (zDHHC palmitoyltransferase 6)
